# CPC006 CL34 6H-pnu 74654-80.0

Organism: Homo sapiens
Source: Enrichr library LINCS L1000 Chem Pert
Set type: genes differentially expressed after treatment with a drug or compound
Resource: https://clue.io/

Up-regulated or higher (77):
- ADA (adenosine deaminase)
- ADAM11 (ADAM metallopeptidase domain 11)
- ADGRE5 (adhesion G protein-coupled receptor E5)
- ADH5 (alcohol dehydrogenase 5 (class III), chi polypeptide)
- ALDH1A3 (aldehyde dehydrogenase 1 family member A3)
- AMFR (autocrine motility factor receptor)
- APEH (acylaminoacyl-peptide hydrolase)
- ARHGAP19 (Rho GTPase activating protein 19)
- ARHGAP22 (Rho GTPase activating protein 22)
- ARIH1 (ariadne RBR E3 ubiquitin protein ligase 1)
- ARMCX6 (armadillo repeat containing X-linked 6)
- ASMT (acetylserotonin O-methyltransferase)
- ASPN (asporin)
- ATP2B4 (ATPase plasma membrane Ca2+ transporting 4)
- ATP6V0E1 (ATPase H+ transporting V0 subunit e1)
- BBS9 (Bardet-Biedl syndrome 9)
- BCR (BCR activator of RhoGEF and GTPase)
- BMP15 (bone morphogenetic protein 15)
- C1orf56 (chromosome 1 open reading frame 56)
- C5 (complement C5)
- CASP1 (caspase 1)
- CCND2 (cyclin D2)
- CDX1 (caudal type homeobox 1)
- CENPS (centromere protein S)
- CEP104 (centrosomal protein 104)
- CMAS (cytidine monophosphate N-acetylneuraminic acid synthetase)
- CNOT6 (CCR4-NOT transcription complex subunit 6)
- CNPPD1 (cyclin Pas1/PHO80 domain containing 1)
- COCH (cochlin)
- CYP51A1 (cytochrome P450 family 51 subfamily A member 1)
- DENND5B (DENN domain containing 5B)
- DENR (density regulated re-initiation and release factor)
- DR1 (down-regulator of transcription 1)
- EAF2 (ELL associated factor 2)
- EHD2 (EH domain containing 2)
- EIF4E (eukaryotic translation initiation factor 4E)
- EPOR (erythropoietin receptor)
- EPS15 (epidermal growth factor receptor pathway substrate 15)
- ERG (ETS transcription factor ERG)
- ERG28 (ergosterol biosynthesis 28 homolog)
- FASTKD1 (FASTK mitochondrial RNA regulator 1)
- FBLN2 (fibulin 2)
- FGA (fibrinogen alpha chain)
- FOXM1 (forkhead box M1)
- GFI1 (growth factor independent 1 transcriptional repressor)
- GNAT1 (G protein subunit alpha transducin 1)
- GRID2 (glutamate ionotropic receptor delta type subunit 2)
- HSPG2 (heparan sulfate proteoglycan 2)
- HTR3A (5-hydroxytryptamine receptor 3A)
- IL27RA (interleukin 27 receptor subunit alpha)
- ISG20L2 (interferon stimulated exonuclease gene 20 like 2)
- KAT7 (lysine acetyltransferase 7)
- KHDRBS3 (KH RNA binding domain containing, signal transduction associated 3)
- MAP2K2 (mitogen-activated protein kinase kinase 2)
- MEIS3P1 (Meis homeobox 3 pseudogene 1)
- MTMR7 (myotubularin related protein 7)
- NCR3 (natural cytotoxicity triggering receptor 3)
- NOP14-AS1 (NOP14 antisense RNA 1)
- NPFFR1 (neuropeptide FF receptor 1)
- NR3C1 (nuclear receptor subfamily 3 group C member 1)
- OGFOD1 (2-oxoglutarate and iron dependent oxygenase domain containing 1)
- PAX8 (paired box 8)
- PDHX (pyruvate dehydrogenase complex component X)
- PKP1 (plakophilin 1)
- PLCE1 (phospholipase C epsilon 1)
- PRKG1 (protein kinase cGMP-dependent 1)
- PRPF18 (pre-mRNA processing factor 18)
- PRY (PTPN13 like Y-linked)
- PTK2B (protein tyrosine kinase 2 beta)
- RASGRP2 (RAS guanyl releasing protein 2)
- SIGLEC8 (sialic acid binding Ig like lectin 8)
- SNCA (synuclein alpha)
- SORBS3 (sorbin and SH3 domain containing 3)
- SPICE1 (spindle and centriole associated protein 1)
- TPI1 (triosephosphate isomerase 1)
- ULK2 (unc-51 like autophagy activating kinase 2)
- UTP25 (UTP25 small subunit processome component)

Down-regulated or lower (97):
PSME2, MIF, CASP2, BACE2, ALDOA, IPO7, ARHGEF18, STX4, ADM, ABCF3, LPGAT1, CCHCR1, CLEC2B, ZNF586, TXNL4B, ATP2A3, RBM6, FNBP1, ALDH9A1, CCL5, TIMM10B, ETS2, COPS7B, COPS8, ZNF274,
ANO10, BCLAF1, GOSR2, BRINP3, LSR, SHC1, CDKN2A, CA5BP1, PLK1, CYB561, H2BC8, NRIP2, NAXD, NTRK2, CHRNG, GCLC, DBP, PPP1R7, ACOX3, ZNF821, LINC00652, USP1, AKAP8, CD33, FEZ2,
AQP1, CCT8, ACSBG1, CSGALNACT2, LINC00588, CBFA2T2, LIN7A, GTSE1, CLCN7, ATP2B2, JADE2, BDH2, LAMA3, ZMYM6, GNA11, ADAM17, COASY, PYGL, GPD2, CASP7, NT5C, BSPRY, CASP3, CCND3, BLTP1,
BLVRA, NRIP3, DLEC1, ZNF83, GNPDA1, ALDH7A1, YIPF1, NFE2L2, CETN3, CLEC1B, KAZN, EXTL3, BHLHE40, DCAF7, CDK18, TPD52L2, INPP1, BZW1, EXOC6B, EXOC7, ZNF768, IMPDH1
